Organism: Homo sapiens
Source: Harmonizome dataset Tahoe Therapeutics Tahoe 100M Perturbation Atlas
Set type: drug perturbation
Association: gene-drug perturbation associations by differential expression of gene following drug perturbation
Measurement: gene expression by RNA-seq

Increased expression (100):
SOD2, PHLDB2, GBE1, CADM1, KYNU, NAMPT, EXT1, PARP14, DST, MYH9, FBXO32, PRELID2, RPS27A, RIGI, KCNMA1, RNF213, MX1, ZBTB20, TMSB10, AHNAK, UBC, CFB, ATXN1, ZMYND8, EEF1A1,
PRKN, ARID5B, PTPRK, IFI16, COL8A1, PCBP3, TPM4, VCL, RBMS3, FNDC3B, STAT1, IFIT2, NHS, XRN1, DDX60L, PHF21A, TNS3, HLA-B, IFI6, PALLD, ANKS1B, ARRDC3, IFIT3, DPYD, GBP1,
THBS1, DCBLD1, GBP2, IFIT1, PLIN2, EEF1G, TRIM25, GRIN2A, RPL37A, PRKCSH, RAD51B, HDAC8, ACSL4, P4HA2, NNMT, B4GALT1, MX2, ARID1B, ZHX2, NCOA7, CP, GOPC, UBE2E2, TNFSF10, CTNND1,
DDX3X, CDK19, PLEKHA4, METTL15, CACNB2, COL1A1, IFIH1, FRMPD4, SLC41A2, ROBO1, ISG15, MYL6, LRRC7, ATP2B4, SLC22A4, EIF4B, SFPQ, DENND2B, LRMDA, KLHL5, MBD5, ZNFX1, SAMD9, BIRC3, SP100

Decreased expression (100):
- CD44 (CD44 molecule (IN blood group))
- FN1 (fibronectin 1)
- AKAP12 (A-kinase anchoring protein 12)
- SPARC (secreted protein acidic and cysteine rich)
- STC1 (stanniocalcin 1)
- DCBLD2 (discoidin, CUB and LCCL domain containing 2)
- HMGA2 (high mobility group AT-hook 2)
- GAPDH (glyceraldehyde-3-phosphate dehydrogenase)
- SPAG9 (sperm associated antigen 9)
- VCAN (versican)
- NAV2 (neuron navigator 2)
- MT2A (metallothionein 2A)
- ERO1A (endoplasmic reticulum oxidoreductase 1 alpha)
- UGCG (UDP-glucose ceramide glucosyltransferase)
- IQCJ-SCHIP1 (IQCJ-SCHIP1 readthrough)
- ICAM1 (intercellular adhesion molecule 1)
- NDRG1 (N-myc downstream regulated 1)
- RPS2 (ribosomal protein S2)
- PPARD (peroxisome proliferator activated receptor delta)
- TRIO (trio Rho guanine nucleotide exchange factor)
- SFRP1 (secreted frizzled related protein 1)
- COL6A3 (collagen type VI alpha 3 chain)
- RPS6 (ribosomal protein S6)
- IL1RAPL1 (interleukin 1 receptor accessory protein like 1)
- ITGA2 (integrin subunit alpha 2)
- CDH13 (cadherin 13)
- ITGA3 (integrin subunit alpha 3)
- CDCP1 (CUB domain containing protein 1)
- FTH1 (ferritin heavy chain 1)
- MSN (moesin)
- ADM (adrenomedullin)
- LOC112694756 (uncharaterized LOC112694756)
- RBPJ (recombination signal binding protein for immunoglobulin kappa J region)
- HMGA1 (high mobility group AT-hook 1)
- ELL2 (elongation factor for RNA polymerase II 2)
- RPLP0 (ribosomal protein lateral stalk subunit P0)
- FMNL2 (formin like 2)
- SIPA1L1 (signal induced proliferation associated 1 like 1)
- ERRFI1 (ERBB receptor feedback inhibitor 1)
- TMSB4X (thymosin beta 4 X-linked)
- GLIS3 (GLIS family zinc finger 3)
- PHLDA1 (pleckstrin homology like domain family A member 1)
- SYNJ2 (synaptojanin 2)
- UBA6 (ubiquitin like modifier activating enzyme 6)
- PABPC1 (poly(A) binding protein cytoplasmic 1)
- NAP1L1 (nucleosome assembly protein 1 like 1)
- PITPNC1 (phosphatidylinositol transfer protein cytoplasmic 1)
- SERPINE1 (serpin family E member 1)
- AGAP1 (ArfGAP with GTPase domain, ankyrin repeat and PH domain 1)
- PGK1 (phosphoglycerate kinase 1)
- BACE2 (beta-secretase 2)
- PPFIBP1 (PPFIB scaffold protein 1)
- ZMIZ1 (zinc finger MIZ-type containing 1)
- EIF4G2 (eukaryotic translation initiation factor 4 gamma 2)
- ETS1 (ETS proto-oncogene 1, transcription factor)
- LOX (lysyl oxidase)
- MARCKS (myristoylated alanine rich protein kinase C substrate)
- NEDD4L (NEDD4 like E3 ubiquitin protein ligase)
- ABTB3 (ankyrin repeat and BTB domain containing 3)
- RICTOR (RPTOR independent companion of MTOR complex 2)
- SOX9 (SRY-box transcription factor 9)
- HSP90AB1 (heat shock protein 90 alpha family class B member 1)
- SNX9 (sorting nexin 9)
- GOLGA4 (golgin A4)
- EIF1 (eukaryotic translation initiation factor 1)
- RAB7A (RAB7A, member RAS oncogene family)
- NPEPPS (aminopeptidase puromycin sensitive)
- TBC1D8 (TBC1 domain family member 8)
- PTPN12 (protein tyrosine phosphatase non-receptor type 12)
- KTN1 (kinectin 1)
- ZBTB38 (zinc finger and BTB domain containing 38)
- EFNA5 (ephrin A5)
- LAMP2 (lysosome associated membrane protein 2)
- RASA2 (RAS p21 protein activator 2)
- IER3 (immediate early response 3)
- TSC22D2 (TSC22 domain family member 2)
- EPB41L2 (erythrocyte membrane protein band 4.1 like 2)
- HDAC9 (histone deacetylase 9)
- MORF4L2 (mortality factor 4 like 2)
- P4HA1 (prolyl 4-hydroxylase subunit alpha 1)
- SLC35F3 (solute carrier family 35 member F3)
- LAMB1 (laminin subunit beta 1)
- PICALM (phosphatidylinositol binding clathrin assembly protein)
- HUWE1 (HECT, UBA and WWE domain containing E3 ubiquitin protein ligase 1)
- BTG1 (BTG anti-proliferation factor 1)
- KMT2E (lysine methyltransferase 2E (inactive))
- NF1 (neurofibromin 1)
- RAB6A (RAB6A, member RAS oncogene family)
- PKM (pyruvate kinase M1/2)
- NT5E (5'-nucleotidase ecto)
- TIMP2 (TIMP metallopeptidase inhibitor 2)
- SMURF2 (SMAD specific E3 ubiquitin protein ligase 2)
- WDR45B (WD repeat domain 45B)
- RLF (RLF zinc finger)
- RUNX1 (RUNX family transcription factor 1)
- AFF4 (ALF transcription elongation factor 4)
- MAP1B (microtubule associated protein 1B)
- ZNF292 (zinc finger protein 292)
- DENND4C (DENN domain containing 4C)
- SEPTIN7 (septin 7)

Set: olaparib_SNU-423
olaparib perturbation in SNU-423 cell line (Tahoe Therapeutics)
